Organism: Homo sapiens
Source: Enrichr library L1000 Kinase and GPCR Perturbations
Set type: genes differentially expressed after knockdown, knockout, mutation or overexpression of the named gene
Resource: https://clue.io/

Up-regulated or higher (300):
C6orf47, POLA2, GREB1L, TOM1, HTR7, OR2F2, GP5, PTH1R, MROH9, DNAJA3, RGS12, LUZP2, LILRB5, CTDSPL, PYCR3, SLC22A14, SRC, PCDHA2, HIF3A, LINC03124, ZCCHC14, TMPRSS15, SLC33A1, CAPN10, IRS4,
ARHGEF12, TMEM209, GRM1, OR7C1, NHEJ1, STOML1, CDC42, KIR2DL1, CCNP, GJB3, H1-1, PPP4R4, GGA1, ADARB2, ABHD6, FSCN2, HPS6, KSR1, MIP, C22orf46P, CAV3, RRP7A, NPBWR2, ALLC, ZBTB44,
MCF2L2, PAX7, UCP1, BIN3, KLF17P1, BPY2, IFT54, PKNOX1, ZNF500, HTR4, CDK1, CA1, MED18, GATA1, MAL, FARS2, AKIRIN2-AS1, NYX, COPE, CDH9, TUBA8, PDE3A, CUL2, OR7A17, UROD,
KIR2DL5A, GALK2, APOBEC2, HOXC11, UMPS, TCL6, RPL10L, KNL1, SPO11, XPNPEP1, TBC1D22A, GHRHR, VWA7, RS1, KRTAP1-3, PIAS2, KLHL22, MYO7A, RBP3, CCDC22, ULBP1, HEXA-AS1, TIAM1, KRT85, FLJ20712,
SLC9A3, CYP2D6, ZFPL1, NPHS2, CCDC9, LYN, TRAPPC9, POFUT2, DNAAF8, FRMD1, SLC24A2, KCNC1, BTK, ADGRG3, GCGR, KIF24, JHY, PRKAG2, CACNA1S, VNN3P, MYL7, RPS27, SEZ6L, AKR1C4, DISC1,
C6orf15, EXOC6B, NKX2-5, CEBPB, NDUFAF1, NCOA3, IL3, HOXA2, BTBD18, RAD50, PEX16, PTPN21, NFRKB, IL10, CHAF1A, NPHS1, GIPR, MCOLN1, PHF20L1, DENND6B, CREBBP, XYLB, RAPSN, KRT35, TTPA,
MOK, UBE2B, CHRNA2, HTT, ERC2-IT1, HBQ1, TBX2, ACR, TCHH, TNFRSF13B, PREX2, GPR45, DUSP7, BMP3, RBMY2FP, CST8, HES2, MLN, KEL, HGFAC, SRRM2, SYNJ1, ZNF576, SH2D3C, LPAL2,
JRK, ZNF174, GLRA2, SLC2A4, WAPL, TNPO2, CALML3, KIAA0509, KCNK13, LRP5L, SOCS6, ZNF236, SLC6A6, PTGS2, HSD17B3, CNNM2, POMC, IFNA21, IFNA5, ZNHIT2, RASSF7, OXT, PUS3, LRIT1, ZNF254,
ZNF287, CCZ1, SPRR1A, CBX8, RAB9BP1, FAM182B, DNAJC8, LOC100507284, MAP3K20, SLC49A3, HOXA10, PPARD, SIGLEC6, IFNA6, CCDC87, NAT9, DTX2, KIF25, PPEF2, LRTM1, IRF4, NOS2, RPL7, SCGB1D1, CHRNB2,
AZGP1P1, DKFZP434C153, CGGBP1, RFX3, OR10H2, DHX29, COL4A3, COL4A4, POLD3, TRPC5, ACOX1, GJC2, ACKR5, THAP7, RPS21, VENTXP1, GATA2, TRMT9B, GUCA1B, LIPE, DUOX1, RPL37, NPAP1, TLL1, XIAP,
ESRRA, GRIN2C, DDX28, TEX28, ARL15, PLXNA3, H3-4, ZFYVE9, ZNF280B, MKRN3, MRNIP, CACNB1, NEUROG3, MCF2, KCNQ1, GABRQ, LY6G6E, SPRR1B, ZNF205-AS1, PLSCR3, TNXB, PDGFA, FSTL4, SPAG11A, ZNF324B,
ZSWIM1, SCARB1, POLR2A, ITSN1, ASCL3, IGHG1, RIPPLY3, RAD54B, DUSP13B, IGH, CABP5, SNTB2, OPRM1, TLX1, WNT8B, MYLK3, QTMAN, MYLK, NAA60, FOXD2, KCTD5, IL5, PTPN6, CDY1, PLA2R1

Down-regulated or lower (300):
USP34, OPRL1, RMND5B, SAA3P, GNAO1, TUBG2, PMS2P1, RAB11B, AGK, ZNF79, NRSN2, PLPPR3, MIF, ADCYAP1R1, NDUFA5, MAFK, RRM2, LLPH, MTNR1B, SLC12A4, DOC2B, NUP42, CRYBB2P1, INS, CCDC144A,
AVPR2, TEX13A, MBL1P, TBX10, GPATCH4, KCNJ9, ILF2, CYCS, TTC21B, IL19, ZKSCAN1, CPA2, SEC14L4, CAPN11, HNRNPD, SNX29, DBF4B, FLJ13224, RFXAP, CELA3B, DYRK1B, KLK13, CDADC1, OR7E24, PWP1,
C3orf36, HNRNPDL, FAM149B1, PNLIPRP1, HTR1A, F2RL3, CPLX2, OGFOD3, CLCN4, ZNF460, PTPRS, SLITRK2, RNF123, SRPX2, GPR50, KCNC2, LIMK1, INPP5B, TIMM8A, CUL3, EPHA5, TUBB6, CRK, NF1, NR2C1,
IL21, ATG3, GRIP1, LOC647070, CSF2RA, F10, LHX5, CACNA1F, FBXW10B, GFI1, RBPJL, URB2, EXO5, IL12A, ENTREP2, PPP1R37, ETV2, KPNA5, CTRC, SLC6A7, CCDC82, CRACDL, PDE6B, CHTOP, TACR1,
HLA-DOA, NFYB, GNL3LP1, PYGO1, MAGOH2P, LZTS1, PLEKHG3, TYMS, DRD4, SUPT7L, FABP2, SART3, OCLM, RNF31, STN1, CA5B, KCNJ14, EMC1, UBE3B, RARG, KRT37, MTRF1L, SLC24A1, PRCC, URB1,
GRIN2B, MAGIX, DMC1, TNFRSF21, TNR, UBB, CIZ1, RBM26, ZNF362, ASCC1, POM121, GADD45A, LINC00474, ZFP36, S100A5, RNF17, TBC1D29P, AMELY, TRIM46, N4BP2L2-IT2, KLHL12, WASHC4, ANXA2, KLHL1, CELA2A,
NRF1, H2AC4, PRKAA2, GRIK4, DGCR2, B3GALT5, DUSP21, ANGEL2, RNF34, CARD9, PLSCR2, DLG1, AGTPBP1, GHSR, PIGB, CELA2B, BRD7P3, LRRN2, AAK1, HTR1D, NEK1, KRT19P2, ABCF2, ZP2, ENOPH1,
ECH1, ARHGDIA, ANKS1B, DDX31, FGF18, PIN1P1, AFF3, ALG13, FLJ11292, VPS41, TCEA2, C8orf44, RGS3, SEMA4G, OTOR, HCFC2, CPA1, DDX47, FKRP, PRKCG, ARNT2, HOXA3, TBC1D22B, PCDHB6, TARDBP,
DCLK2, EFCC1, VN1R1, GUCY1B2, CTSD, GSTM4, NMT1, ANKMY1, H4C1, SAMD4B, CYP2R1, KCNC3, EIF2B1, DRD3, SLC25A20, CEBPE, RND3, TAPT1, FBXO41, SUGP2, MTOR, NDUFAF5, CDKL5, H4C2, NFYC,
RBM5, IAPP, MR1, MAP4K5, TAS2R13, HAP1, TIMELESS, TMSB10, SCIN, ATXN2L, ABCD4, EXOG, KCNJ10, MPC2, ISG20L2, LATS1, KLF8, UBE2Q1, GGTLC2, MELTF, POU6F1, CTRB2, ENOX1, NCDN, MSH3,
ADORA1, GLP2R, B3GALT1, IGLV6-57, PRORP, ATPAF2, ABCA11P, TRMU, EMX1, GNAT1, ZNF221, PLGRKT, MEGF8, RUNX2, THRA, CA5BP1, WDR33, GCNT2, OPRK1, USP22, MRPS12, NDUFA10, FOXE3, IL23A, PPY2P,
TRIM3, LINC00260, GPR63, PCBD1, KIAA1661, RECQL5, MYT1, PAK4, G6PC2, PIGC, NT5DC3, ATP6V0A2, KRT32, RPAP2, PRICKLE3, OTUD4, SLC9A7, LOC100130741, HUWE1, EXOSC2, ZNF343, PSME3, SARDH, CLCN1, CCT7

Gene set: MAPK1 knockdown 96h HCC515
